# LJP009 A375 24H-dabrafenib-10

Organism: Homo sapiens
Source: Enrichr library LINCS L1000 Chem Pert
Set type: genes differentially expressed after treatment with a drug or compound
Resource: https://clue.io/

Up-regulated or higher (117):
- ACKR3 (atypical chemokine receptor 3)
- ADD3 (adducin 3)
- ADIRF (adipogenesis regulatory factor)
- ANXA4 (annexin A4)
- ATF3 (activating transcription factor 3)
- ATP1B1 (ATPase Na+/K+ transporting subunit beta 1)
- ATP9A (ATPase phospholipid transporting 9A)
- BBLN (bublin coiled coil protein)
- BEX1 (brain expressed X-linked 1)
- BEX3 (brain expressed X-linked 3)
- BEX4 (brain expressed X-linked 4)
- BHLHE41 (basic helix-loop-helix family member e41)
- BST2 (bone marrow stromal cell antigen 2)
- C1R (complement C1r)
- C3 (complement C3)
- CASP10 (caspase 10)
- CCND2 (cyclin D2)
- CCNG2 (cyclin G2)
- CDH11 (cadherin 11)
- CEP70 (centrosomal protein 70)
- CFB (complement factor B)
- CHI3L1 (chitinase 3 like 1)
- CHMP2A (charged multivesicular body protein 2A)
- CLCN3 (Cl-/H+ antiporter 3)
- CLEC2B (C-type lectin domain family 2 member B)
- COL14A1 (collagen type XIV alpha 1 chain)
- CP (ceruloplasmin)
- CRISP3 (cysteine rich secretory protein 3)
- CXADR (CXADR cell adhesion molecule)
- CYBA (cytochrome b-245 alpha chain)
- DDX17 (DEAD-box helicase 17)
- DDX60 (DExD/H-box helicase 60)
- ENO2 (enolase 2)
- ERBB2 (erb-b2 receptor tyrosine kinase 2)
- FAM162A (family with sequence similarity 162 member A)
- FCGBP (Fc gamma binding protein)
- GBP1 (guanylate binding protein 1)
- GBP2 (guanylate binding protein 2)
- GOLGA8B (golgin A8 family member B)
- GOLPH3L (golgi phosphoprotein 3 like)
- GPM6B (glycoprotein M6B)
- H1-2 (H1.2 linker histone, cluster member)
- H2AC6 (H2A clustered histone 6)
- H2BC5 (H2B clustered histone 5)
- HCFC1R1 (host cell factor C1 regulator 1)
- HIGD2A (HIG1 hypoxia inducible domain family member 2A)
- HMG20B (high mobility group 20B)
- IGFBP6 (insulin like growth factor binding protein 6)
- IRF9 (interferon regulatory factor 9)
- ITPRID2 (ITPR interacting domain containing 2)
- KAZN (kazrin, periplakin interacting protein)
- KRT19 (keratin 19)
- LAMP2 (lysosome associated membrane protein 2)
- LCN2 (lipocalin 2)
- LMBRD1 (LMBR1 domain containing 1)
- LY96 (lymphocyte antigen 96)
- MAF (MAF bZIP transcription factor)
- MAN2A1 (mannosidase alpha class 2A member 1)
- MARCKSL1 (MARCKS like 1)
- METRN (meteorin, glial cell differentiation regulator)
- MINDY1 (MINDY lysine 48 deubiquitinase 1)
- MS4A4A (membrane spanning 4-domains A4A)
- MTMR11 (myotubularin related protein 11)
- MVP (major vault protein)
- MXI1 (MAX interactor 1, dimerization protein)
- MXRA5 (matrix remodeling associated 5)
- MYLK (myosin light chain kinase)
- MZF1 (myeloid zinc finger 1)
- NHERF1 (NHERF family PDZ scaffold protein 1)
- NIPSNAP1 (nipsnap homolog 1)
- NME3 (NME/NM23 nucleoside diphosphate kinase 3)
- NOTCH1 (notch receptor 1)
- NSG1 (neuronal vesicle trafficking associated 1)
- NUPR1 (nuclear protein 1, transcriptional regulator)
- OLFM4 (olfactomedin 4)
- OPHN1 (oligophrenin 1)
- ORAI3 (ORAI calcium release-activated calcium modulator 3)
- PBX3 (PBX homeobox 3)
- PECR (peroxisomal trans-2-enoyl-CoA reductase)
- PEG3 (paternally expressed 3)
- PIR (pirin)
- PJA2 (praja ring finger ubiquitin ligase 2)
- PKP2 (plakophilin 2)
- PLA2G2A (phospholipase A2 group IIA)
- PLAAT4 (phospholipase A and acyltransferase 4)
- POLR2E (RNA polymerase II, I and III subunit E)
- PRAF2 (PRA1 domain family member 2)
- PRKAR2B (protein kinase cAMP-dependent type II regulatory subunit beta)
- PYGL (glycogen phosphorylase L)
- RETREG1 (reticulophagy regulator 1)
- RGS1 (regulator of G protein signaling 1)
- RNASE1 (ribonuclease A family member 1, pancreatic)
- ROBO1 (roundabout guidance receptor 1)
- S100P (S100 calcium binding protein P)
- SCAND1 (SCAN domain containing 1)
- SELENOP (selenoprotein P)
- SERF2 (small EDRK-rich factor 2)
- SHC1 (SHC adaptor protein 1)
- SLC67A1 (solute carrier family 67 member 1)
- SLC6A8 (solute carrier family 6 member 8)
- SOX2 (SRY-box transcription factor 2)
- SPAG16 (sperm associated antigen 16)
- SSPN (sarcospan)
- SST (somatostatin)
- SULT1A1 (sulfotransferase family 1A member 1)
- SULT1A2 (sulfotransferase family 1A member 2)
- TAF10 (TATA-box binding protein associated factor 10)
- TAPBPL (TAP binding protein like)
- TAX1BP3 (Tax1 binding protein 3)
- TF (transferrin)
- TMEM45A (transmembrane protein 45A)
- TMT1A (thiol methyltransferase 1A)
- TOX3 (TOX high mobility group box family member 3)
- TPP1 (tripeptidyl peptidase 1)
- TUG1 (taurine up-regulated 1)
- VAT1 (vesicle amine transport 1)
- XIST (X inactive specific transcript)

Down-regulated or lower (113):
- AGTR1 (angiotensin II receptor type 1)
- AMIGO2 (adhesion molecule with Ig like domain 2)
- AQP3 (aquaporin 3 (Gill blood group))
- AREG (amphiregulin)
- BAG3 (BAG cochaperone 3)
- BCAR3 (BCAR3 adaptor protein, NSP family member)
- BCAT1 (branched chain amino acid transaminase 1)
- BCHE (butyrylcholinesterase)
- BIRC5 (baculoviral IAP repeat containing 5)
- BPHL (biphenyl hydrolase like)
- CCNA2 (cyclin A2)
- CCND1 (cyclin D1)
- CDC20 (cell division cycle 20)
- CEMIP2 (cell migration inducing hyaluronidase 2)
- CKS2 (CDC28 protein kinase regulatory subunit 2)
- CLPX (caseinolytic mitochondrial matrix peptidase chaperone subunit X)
- COL4A2 (collagen type IV alpha 2 chain)
- CST7 (cystatin F)
- CTSH (cathepsin H)
- CXCL1 (C-X-C motif chemokine ligand 1)
- CXCL5 (C-X-C motif chemokine ligand 5)
- DEK (DEK proto-oncogene)
- DKK1 (dickkopf Wnt signaling pathway inhibitor 1)
- DKK4 (dickkopf Wnt signaling pathway inhibitor 4)
- DTL (denticleless E3 ubiquitin protein ligase adapter)
- DUSP4 (dual specificity phosphatase 4)
- DUSP6 (dual specificity phosphatase 6)
- ECT2 (epithelial cell transforming 2)
- EFHD2 (EF-hand domain family member D2)
- EIF4EBP1 (eukaryotic translation initiation factor 4E binding protein 1)
- EIF4G1 (eukaryotic translation initiation factor 4 gamma 1)
- ELK3 (ETS transcription factor ELK3)
- ENPP2 (ectonucleotide pyrophosphatase/phosphodiesterase 2)
- FABP5 (fatty acid binding protein 5)
- FBN2 (fibrillin 2)
- FGFR1 (fibroblast growth factor receptor 1)
- FKBP11 (FKBP prolyl isomerase 11)
- FOSL1 (FOS like 1, AP-1 transcription factor subunit)
- GDF15 (growth differentiation factor 15)
- GEM (GTP binding protein overexpressed in skeletal muscle)
- GGH (gamma-glutamyl hydrolase)
- GINS1 (GINS complex subunit 1)
- GINS2 (GINS complex subunit 2)
- GPRC5A (G protein-coupled receptor class C group 5 member A)
- GTF3A (general transcription factor IIIA)
- GTPBP4 (GTP binding protein 4)
- GZMB (granzyme B)
- H2AZ1 (H2A.Z variant histone 1)
- HELLS (helicase, lymphoid specific)
- HES1 (hes family bHLH transcription factor 1)
- HMGA2 (high mobility group AT-hook 2)
- HMGB2 (high mobility group box 2)
- HOPX (HOP homeobox)
- HSPA1A (heat shock protein family A (Hsp70) member 1A)
- HSPA8 (heat shock protein family A (Hsp70) member 8)
- HSPH1 (heat shock protein family H (Hsp110) member 1)
- IER3 (immediate early response 3)
- IGFBP7 (insulin like growth factor binding protein 7)
- IGHM (immunoglobulin heavy constant mu)
- IGL (immunoglobulin lambda locus)
- INHBA (inhibin subunit beta A)
- ITGB5 (integrin subunit beta 5)
- KIT (KIT proto-oncogene, receptor tyrosine kinase)
- LYPLA1 (lysophospholipase 1)
- MAD2L1 (mitotic arrest deficient 2 like 1)
- MCM4 (minichromosome maintenance complex component 4)
- MCM6 (minichromosome maintenance complex component 6)
- MCM7 (minichromosome maintenance complex component 7)
- MELK (maternal embryonic leucine zipper kinase)
- MICAL2 (microtubule associated monooxygenase, calponin and LIM domain containing 2)
- MTHFD2 (methylenetetrahydrofolate dehydrogenase (NADP+ dependent) 2, methenyltetrahydrofolate cyclohydrolase)
- NETO2 (neuropilin and tolloid like 2)
- NFIB (nuclear factor I B)
- NT5E (5'-nucleotidase ecto)
- PBK (PDZ binding kinase)
- PCLAF (PCNA clamp associated factor)
- PDE4B (phosphodiesterase 4B)
- PDLIM1 (PDZ and LIM domain 1)
- PHLDA1 (pleckstrin homology like domain family A member 1)
- PLAUR (plasminogen activator, urokinase receptor)
- PLK1 (polo like kinase 1)
- PNP (purine nucleoside phosphorylase)
- POLE2 (DNA polymerase epsilon 2, accessory subunit)
- PPARG (peroxisome proliferator activated receptor gamma)
- RAN (RAN, member RAS oncogene family)
- RFC2 (replication factor C subunit 2)
- RFC3 (replication factor C subunit 3)
- RRM2 (ribonucleotide reductase regulatory subunit M2)
- S100A9 (S100 calcium binding protein A9)
- SERBP1 (SERPINE1 mRNA binding protein 1)
- SFRP1 (secreted frizzled related protein 1)
- SHCBP1 (SHC binding and spindle associated 1)
- SMCO4 (single-pass membrane protein with coiled-coil domains 4)
- SNRPA1 (small nuclear ribonucleoprotein polypeptide A')
- SNRPB (small nuclear ribonucleoprotein polypeptides B and B1)
- SORL1 (sortilin related receptor 1)
- SPRY2 (sprouty RTK signaling antagonist 2)
- STK17A (serine/threonine kinase 17a)
- TCL1A (TCL1 family AKT coactivator A)
- TFF3 (trefoil factor 3)
- TFPI2 (tissue factor pathway inhibitor 2)
- TGFBI (transforming growth factor beta induced)
- TLR4 (toll like receptor 4)
- TMEM97 (transmembrane protein 97)
- TMPO (thymopoietin)
- TOP2A (DNA topoisomerase II alpha)
- TRIP13 (thyroid hormone receptor interactor 13)
- TUBB2A (tubulin beta 2A class IIa)
- TYMS (thymidylate synthetase)
- UBE2C (ubiquitin conjugating enzyme E2 C)
- USP1 (ubiquitin specific peptidase 1)
- YKT6 (YKT6 vesicular SNARE protein)
- ZMYM2 (zinc finger MYM-type containing 2)
